CPC006 WSUDLCL2 6H-BRD-K28907958-11.1
Homo sapiens, Enrichr library LINCS L1000 Chem Pert

Set type: genes differentially expressed after treatment with a drug or compound
Resource: https://clue.io/

Up-regulated or higher (94):
ESYT1, DNMT1, BAG3, NVL, ETAA1, MEST, MAP2K2, MEIS3P1, NFIB, ZWILCH, CALU, ZXDC, CLINT1, MTMR1, HUNK, WASHC3, GGCX, CLTA, GRID2, ITM2B, CBFA2T2, P2RY2, ADCK2, ARID5B, ATIC,
CYP4F11, C11orf71, ALDH3A2, PTPRC, LOC100508797, EPS15, MNAT1, CCDC59, MVB12B, REEP4, PHKA1, PGGT1B, GINS3, ATP5F1D, RENBP, DPF2, IL1R2, INPP5B, DSN1, ZNF148, ZWINT, RPA1, HUS1, IDH3A, PRCP,
FGA, PRDM16, CLCNKB, KIF17, CORIN, COCH, DOCK9, TMEM106C, ANO10, NCK1, KAZN, DYNLT3, NOX4, KIR3DL1, HEXA, NOTCH1, ACAA2, NBR1, DKFZP434A062, MTMR7, ZXDB, DUSP14, ITCH, DCAF11, KCND3,
TLL2, PTPRF, DUSP7, CCNB1, ZNF821, MRM2, CRB1, NPEPL1, FSD1, APLNR, ANK1, CUL4B, CBLL1, RREB1, FERMT2, GOLGA2, P2RY14, SPAG1, NCR3

Down-regulated or lower (62):
- ABCA2 (ATP binding cassette subfamily A member 2)
- ACTL8 (actin like 8)
- ADAMTS2 (ADAM metallopeptidase with thrombospondin type 1 motif 2)
- ADGRB3 (adhesion G protein-coupled receptor B3)
- ALDOA (aldolase, fructose-bisphosphate A)
- ALX3 (ALX homeobox 3)
- ANGEL2 (angel homolog 2)
- APRT (adenine phosphoribosyltransferase)
- ATP2B1 (ATPase plasma membrane Ca2+ transporting 1)
- ATP5MG (ATP synthase membrane subunit g)
- ATP5PO (ATP synthase peripheral stalk subunit OSCP)
- ATXN7L1 (ataxin 7 like 1)
- BAD (BCL2 associated agonist of cell death)
- BBIP1 (BBSome interacting protein 1)
- BLVRA (biliverdin reductase A)
- CCHCR1 (coiled-coil alpha-helical rod protein 1)
- CCL19 (C-C motif chemokine ligand 19)
- CCL5 (C-C motif chemokine ligand 5)
- CD82 (CD82 molecule)
- CEACAM5 (CEA cell adhesion molecule 5)
- CEP135 (centrosomal protein 135)
- CHIC2 (cysteine rich hydrophobic domain 2)
- CLEC1B (C-type lectin domain family 1 member B)
- CSF1 (colony stimulating factor 1)
- CSNK1A1 (casein kinase 1 alpha 1)
- CSNK1G1 (casein kinase 1 gamma 1)
- CTTN (cortactin)
- CYFIP1 (cytoplasmic FMR1 interacting protein 1)
- CYP2A7 (cytochrome P450 family 2 subfamily A member 7)
- DAXX (death domain associated protein)
- DNAH9 (dynein axonemal heavy chain 9)
- DOCK6 (dedicator of cytokinesis 6)
- DYNC2LI1 (dynein cytoplasmic 2 light intermediate chain 1)
- EIF2B3 (eukaryotic translation initiation factor 2B subunit gamma)
- EMC7 (ER membrane protein complex subunit 7)
- FAIM (Fas apoptotic inhibitory molecule)
- FOXM1 (forkhead box M1)
- GAS2 (growth arrest specific 2)
- GNAS (GNAS complex locus)
- GRM1 (glutamate metabotropic receptor 1)
- GRN (granulin precursor)
- HSPA1A (heat shock protein family A (Hsp70) member 1A)
- INPP1 (inositol polyphosphate-1-phosphatase)
- ITFG1 (integrin alpha FG-GAP repeat containing 1)
- KIF5C (kinesin family member 5C)
- KLRC3 (killer cell lectin like receptor C3)
- MAP3K4 (mitogen-activated protein kinase kinase kinase 4)
- MAPKBP1 (mitogen-activated protein kinase binding protein 1)
- MYL9 (myosin light chain 9)
- NCK2 (NCK adaptor protein 2)
- NUMB (NUMB endocytic adaptor protein)
- NUP153 (nucleoporin 153)
- OPLAH (5-oxoprolinase, ATP-hydrolysing)
- OTUB1 (OTU deubiquitinase, ubiquitin aldehyde binding 1)
- OXCT1 (3-oxoacid CoA-transferase 1)
- SATB1 (SATB homeobox 1)
- SMNDC1 (survival motor neuron domain containing 1)
- TSR3 (TSR3 ribosome maturation factor)
- ZNF783 (zinc finger protein 783)
- ZNHIT2 (zinc finger HIT-type containing 2)
- ZNHIT6 (zinc finger HIT-type containing 6)
- ZSCAN12 (zinc finger and SCAN domain containing 12)
